Set: HD Down-Regulated Genes In Human Prefrontal Cortex PMID29375298
Species: Mus musculus
Database: Enrichr library HDSigDB Mouse 2021
Study: PMID:29375298
Set type: gene signatures collected for Huntington's disease research
Resource: https://www.hdinhd.org/

Genes (1017):
Aacs, Aars2, Abcc1, Abcc12, Abcd2, Abcf3, Abcg4, Abi2, Acat2, Acly, Acsl6, Actn2, Actr10, Actr1b, Adam11, Adam23, Adat1, Adat2, Adcy1, Add2, Adgrb2, Adra1b, Adra1d, Adra2a, Adtrp,
Agbl4, Agk, Agmat, Ago1, Agpat1, Agpat3, Agtpbp1, Ahnak2, Akap6, Aldh1a3, Aldh1a7, Aldh1b1, Alg12, Alpi, Amer1, Amigo1, Amn1, Anapc7, Ank3, Ankrd29, Ankrd52, Anks4b, Anxa6, Ap1s3, Ap3m2,
Ap4s1, Apba1, Apbb3, Apeh, App, Aqp11, Arel1, Arhgap20, Arhgap44, Arhgef11, Arhgef2, Arhgef9, Ark2c, Arl13a, Arl4c, Armc2, Armcx3, Armcx4, Arpp19, Asb16, Asb8, Astn1, Astn2, Atg16l1, Atl1,
Atp12a, Atp1a1, Atp1a3, Atp1b1, Atp2a2, Atp2b2, Atp2b3, Atp2c2, Atp6v0e2, Atp6v1a, Atp6v1g2, Atp8a2, Atp9a, Atr, Atrn, Atxn7l3, Atxn7l3b, Avil, Azin2, B3galt2, Bace1, Bbs5, Bckdk, Bcl2l2, Becn1,
Bend6, Bicdl2, Bicral, Bmper, Bpnt2, Brcc3, Brinp1, Brsk1, Btrc, Bysl, Cables2, Cacna1d, Cacna1g, Cacna1s, Cacnb1, Cadps, Calhm1, Calm1, Calm2, Calm3, Caln1, Camk2d, Camk4, Camkk2, Cand2,
Cap2, Caprin2, Cbln4, Ccdc148, Ccdc177, Ccdc180, Ccdc184, Ccdc188, Ccdc33, Ccdc60, Ccdc71, Ccdc85a, Cckbr, Ccser2, Cd47, Cd99l2, Cdh12, Cdh22, Cdh8, Cdk14, Cdk16, Cdk5r1, Cdk5r2, Cdkl5, Cdkn3,
Cdr1, Cdrt4, Cds2, Cep170b, Cep41, Cep68, Cep83, Ces4a, Cfap263, Cfap61, Chml, Chp1, Chrm2, Chrm4, Chrna2, Chrnb2, Chrnb3, Ciapin1, Cip2a, Clasp2, Clcc1, Clcn3, Clcn4, Cldn16, Clec2l,
Clstn2, Clstn3, Cltc, Cmtr1, Cnnm4, Cntn6, Cntnap1, Coa7, Cog1, Col11a2, Col19a1, Col24a1, Copg1, Cops7a, Coq6, Coro2a, Coro2b, Cox10, Cox11, Cox15, Creg2, Crppa, Crym, Cx3cl1, Cyb561d1,
Cyfip2, Cyp24a1, Cyp26a1, Cyp26b1, Cyria, Cyrib, Dagla, Dclk1, Dctn1, Dctn5, Dcx, Ddhd1, Ddhd2, Denr, Depdc5, Desi1, Det1, Dgkq, Dhcr24, Dhdds, Dhx33, Dhx35, Dhx57, Diablo, Diras1,
Diras2, Dlg3, Dlgap1, Dmxl2, Dnah1, Dnajc11, Dnajc16, Dnajc18, Dnajc27, Dnajc5g, Dnajc6, Dnm1l, Dock3, Dolk, Dop1b, Dph2, Dpp4, Drc2, Dtwd2, Dtx4, Dubr, Dync1h1, Dync1i1, Dynll2, Dzank1,
Eaf1, Eef2kmt, Efcab11, Efcab6, Efr3b, Ehd3, Eid2, Eif4e, Eif4e3, Eif4g3, Eif4h, Elmod1, Elovl6, Emc1, Eml6, Eno2, Eola1, Epb41l3, Epha10, Epha3, Epha5, Ephb2, Epm2a, Eps15, Epx,
Erc1, Erc2, Ercc5, Erich6b, Esrrg, Esyt1, Etv1, Etv5, Exoc6b, Exoc7, Exoc8, Exog, Extl1, Extl3, F7, Fads6, Fam131a, Fam131b, Fam168a, Fam168b, Fam219a, Fam234b, Fanca, Fbln7, Fbxl2,
Fbxl20, Fbxo16, Fbxo9, Fbxw2, Fbxw7, Fech, Fgf13, Fgf9, Ficd, Filip1, Fjx1, Fkrp, Fktn, Flrt1, Fndc4, Fndc5, Focad, Foxj3, Foxred1, Fras1, Frem1, Frmpd2, Frmpd4, Fstl5, Fto,
G3bp2, Gabarapl1, Gabbr1, Gabrg3, Gad2, Galnt11, Galnt17, Galr1, Garnl3, Gas7, Gcnt4, Gda, Gdap1, Gdpgp1, Gfm1, Ggt7, Glb1l2, Glce, Glt1d1, Gltpd2, Gnptab, Golga2, Gon4l, Got1, Gpcpd1,
Gpd1, Gphn, Gpr107, Gpr158, Gpr173, Gpr45, Gpr61, Gpr85, Gprasp1, Gprasp2, Gprasp3, Gramd4, Gria3, Grik3, Grin2a, Grin3a, Gripap1, Grk1, Grm3, Grm8, Gsk3b, Gskip, Gsr, Gsta13, Gtf2h5,
Hace1, Hapln1, Hapln4, Hcrtr1, Hdhd2, Hectd4, Hecw1, Hecw2, Herc1, Hgsnat, Hif1an, Hipk4, Hivep2, Hmgcr, Hmgcs1, Hmgxb3, Hnrnpa0, Homer2, Hps6, Hr, Hs3st5, Hs6st2, Hsd3b9, Hspa12a, Htr2c,
Htr6, Hunk, Hyou1, Ica1l, Ift54, Igfbpl1, Ikbkg, Il12rb2, Il1rl2, Ina, Inpp5f, Ints3, Iqank1, Iqsec1, Iqsec3, Itfg1, Itih4, Kalrn, Katnal1, Kazn, Kcna1, Kcnc3, Kcnh1, Kcnh4, Kcnip3,
Kcnj9, Kcnk1, Kcnk10, Kcnk4, Kcnq2, Kcnq5, Kcns2, Kcnv1, Khdrbs2, Kif21a, Kif24, Kif3a, Kif3b, Kifap3, Kifc2, Kirrel2, Klhl10, Klhl14, Klhl42, Kng2, Krt40, Krt5, Krt81, Krt83, Krt86,
L2hgdh, L3mbtl1, Lancl1, Lancl2, Laptm4b, Large1, Larp1, Larp4b, Lclat1, Ldb1, Ldlrad4, Letmd1, Lgi2, Limk1, Lingo1, Lmln, Lmod3, Lmtk2, Lnpk, Lonp2, Lpo, Lrfn3, Lrpprc, Lrrc20, Lrrc24,
Lrrc28, Lrrc4, Lrrc49, Lrrc55, Lrrc75a, Lrrc8b, Lrtm2, Lsm14b, Lurap1, Lynx1, Lysmd4, Madd, Magee1, Magel2, Magi3, Mal2, Maneal, Mansc1, Map1b, Map3k12, Map3k9, Map7d2, Mapk8, Mapk9, Mapre2,
Mapt, Marchf4, Mas1, Masp2, Mbtps2, Mchr1, Mcm4, Mdh1, Meak7, Med14, Med7, Mettl8, Mfn1, Mfn2, Mfsd6, Mgat5, Miat, Mlh1, Mllt11, Mmachc, Mmp24, Mnmip1, Moap1, Mpl, Mpp2,
Mpped2, Mrpl30, Mrps16, Mrps27, Msh2, Msto1, Mtch2, Mtcl1, Mtmr4, Mtmr7, Mtmr9, Mtr, Myadm, Mycbpap, Myh10, Mylk2, Myo16, Myo5a, Myoz3, Myt1l, Naa40, Nalcn, Nap1l5, Napa, Napb,
Nav3, Nbea, Ncald, Ndfip1, Ndrg3, Ndrg4, Ndst1, Ndufs1, Necap1, Nectin1, Nefh, Nefm, Nek10, Nek2, Nell1, Nemp2, Neto2, Neu3, Neurod6, Nicn1, Nipa1, Nipal3, Nipsnap1, Nkain2, Nlk,
Nln, Nme5, Nmnat2, Nol9, Norad, Nos2, Nova1, Npffr2, Nphs1, Nptx1, Nptxr, Npy5r, Nr1i3, Nrbp2, Nrcam, Nrep, Nrg1, Nrip3, Nrn1, Nrxn3, Nsf, Nt5c1a, Ntn4, Ntpcr, Nuak1,
Nudcd3, Nup155, Nup93, Nxpe2, Nxph2, Nxph3, Oca2, Olfm3, Opa1, Opcml, Opn3, Orc3, Osbp2, Osbpl10, Osbpl3, Otogl, Otub2, P2rx2, Pacsin1, Pafah1b1, Pak1, Pak5, Pak6, Paqr9, Parn,
Pax7, Pcdhac1, Pcdhac2, Pcdhgc5, Pclo, Pcnx2, Pcp4l1, Pcsk1, Pcyox1l, Pcyt1b, Pdcd11, Pde1a, Pdf, Pdzd7, Peg3, Pfas, Pfkfb1, Pfkm, Pfn2, Pgam1, Phactr1, Phf24, Phf7, Phtf1, Pi4ka,
Pias2, Pigs, Pigz, Pitpna, Pja2, Pklr, Plagl1, Plbd2, Plcb1, Plekhb2, Plekhd1, Plppr4, Pms2, Pnpla3, Pnpo, Polr1a, Polr3a, Polr3b, Pop1, Ppef1, Ppm1e, Ppm1h, Ppm1l, Ppme1, Ppp1r12b,
Ppp2r2b, Ppp2r2c, Ppp2r5b, Ppp3cb, Ppp3r1, Prdm2, Prkcb, Prkce, Prkcz, Prlhr, Prmt6, Prmt8, Prokr2, Prps1, Prrt3, Prss16, Prune2, Psmb2, Psme3, Pspc1, Ptcd2, Ptchd4, Ptpn3, Ptprn, Ptprn2,
Ptprr, Ptprs, Pxmp4, Qrfpr, Qtgal, Rab11fip4, Rab36, Rab3b, Rab3c, Rab40c, Rab6a, Rab9b, Rad51d, Ralgps1, Ranbp17, Rap1gap, Rap1gap2, Rap1gds1, Rasgrf1, Rasgrp1, Rbfox1, Rbfox2, Rcan2, Rccd1, Rcor2,
Reep1, Rell2, Reps1, Reps2, Retsat, Rfc3, Rgp1, Rgs4, Rgs7, Rgs8, Rho, Rhobtb2, Rhof, Ric3, Rimkla, Rims3, Rit2, Rita1, Rmnd5b, Rnf112, Rnf121, Rnf123, Rnf14, Rnf157, Rnf26,
Rnf31, Rnf44, Rnft2, Rnmt, Robo2, Rpgrip1l, Rph3a, Rps6kl1, Rsrc1, Rtl6, Rtn1, Rtn3, Rtn4, Rtp1, Rufy2, Rufy3, Rusf1, Rxfp1, Rxrb, Ryr2, Ryr3, Samd12, Samd15, Sbno1, Scfd2,
Sclt1, Scn2a, Scn2b, Scn3b, Scn4b, Scn5a, Scn8a, Scoc, Scpep1, Scrn3, Sdad1, Sdhc, Sec14l5, Sec61a2, Seh1l, Sema3e, Sema5b, Serac1, Sertad4, Sez6, Sfxn2, Sgip1, Sgtb, Sh3rf1, Shisal1,
Siah3, Sidt1, Sirt5, Skida1, Slc12a5, Slc16a14, Slc16a6, Slc17a7, Slc20a1, Slc23a2, Slc24a2, Slc25a15, Slc25a16, Slc25a17, Slc25a40, Slc27a4, Slc30a3, Slc30a9, Slc34a3, Slc35a2, Slc35b4, Slc35e3, Slc35f1, Slc35f6, Slc38a7,
Slc39a10, Slc39a9, Slc4a8, Slc60a1, Slc6a17, Slc6a5, Slc6a7, Slc7a14, Slc7a4, Slc8a2, Slc8a3, Slc9a3, Slc9a6, Slc9a8, Slit3, Slitrk1, Smim10l2a, Smim17, Smpd3, Smurf1, Smyd2, Snap25, Snap91, Snx12, Snx4,
Sorcs3, Sorl1, Sost, Sowahb, Sphkap, Spring1, Sprn, Sptssb, Srd5a1, Srd5a3, Srebf2, Srrm4, St6gal2, St8sia5, Stac2, Stam, Stau2, Stim1, Stk39, Stmn2, Strada, Strip2, Stum, Stx16, Stx1a,
Stx1b, Stxbp1, Stxbp5l, Sugp2, Sumf2, Susd1, Susd4, Sv2a, Sv2b, Sv2c, Svop, Syndig1, Syngr1, Syngr4, Synj1, Syt1, Syt11, Syt2, Syt4, Tab3, Tango6, Tarbp1, Tasp1, Tbc1d10c, Tbc1d30,
Tbc1d9, Tcp11l1, Tdrkh, Tecpr1, Tecta, Tenm4, Tfcp2, Themis, Thnsl1, Thpo, Timm23, Tln2, Tm6sf1, Tmc3, Tmeff1, Tmeff2, Tmem121b, Tmem127, Tmem132d, Tmem151b, Tmem163, Tmem169, Tmem177, Tmem179, Tmem198,
Tmem229b, Tmem38a, Tmem8b, Tmx4, Tnfrsf11a, Tnfrsf21, Tnip3, Tom1l2, Tomm40l, Tox4, Tpbg, Tppp, Tram1l1, Trank1, Trim32, Trim36, Trim37, Trim45, Trim46, Trim66, Trim67, Trim9, Trmt44, Trmt9b, Trpc1,
Trpm1, Trpv6, Tspyl5, Tsr1, Ttc9, Ttl, Ttll11, Ttpal, Ttyh3, Tuba1a, Tuba1b, Tubb2a, Tubb2b, Tubb3, Tubb4a, Tubb4b, Tubg1, Tubg2, Tvp23a, Txndc9, Tyrp1, Ube2n, Ube3c, Ubfd1, Ublcp1,
Ubp1, Uck2, Ulk2, Unc13a, Unc79, Unkl, Usp13, Usp22, Usp4, Vamp1, Vapb, Vezt, Vipr1, Vldlr, Vps11, Vps41, Vps50, Vps53, Vps8, Vsnl1, Vstm5, Vta1, Vwa7, Vwc2, Wdr31,
Wdr37, Wdr47, Wdr77, Wdr88, Wnt1, Wsb2, Xkr4, Yeats2, Ylpm1, Ywhag, Ywhaz, Zdhhc23, Zfp2, Zfp28, Zfp64, Zkscan3, Zyg11b
